CFL1
Homo sapiens, CM4AI KOLF21J CRISPRi Gene Perturbation Atlas, Harmonizome

Up-regulated genes (219):
ZNF582, BTK, C3orf22, RCSD1, CFAP276, SERPIND1, DCST2, EGR2, CFDP1, PDZD7, ANXA13, SERPINB4, BRINP3, DDX4, CATSPERD, SACK1H, HNF1B, TNFAIP6, IL4I1, RAB27B, GHDC, LRRTM3, HNRNPAB, CYP27B1, ARHGAP30,
C13orf42, GPRC5D, C6orf58, TMEM213, PPIL2, KLF1, MIA, SLC5A2, HBA2, CHLSN, TXNDC8, MUC4, FIS1, GCM2, AGXT2, CALML6, PLK4, ARHGEF3, FN3K, ARHGAP20, LRRC32, GLT6D1, TBPL2, FGF21, HTR1E,
LRRC71, H2AC15, CAGE1, MDFIC, SLC22A24, NBPF10, ZNF436, PCDHB12, WFDC1, TGM2, TTLL13, LONRF2, DMRT1, FBP2, IFI16, MSH3, OR2A5, SLC16A6, KCNRG, SETD2, HSD3B7, LYZL4, CAPN11, LEP, MISP3,
DAPL1, ABHD1, RPH3A, HORMAD2, SERPINE3, RNF145, CYP2C18, TTLL9, GLRB, THSD8, SMCO2, IL2RB, ANKS4B, SYT5, FAF2, CFHR2, CCNK, SYCP3, LGI4, NIM1K, COL17A1, LRRIQ4, CBLN3, LST1, P2RX1,
INPP5J, TSPAN13, UNC13C, PARD3B, ATP10B, ETV2, CPB2, CFAP206, ACOT12, CD160, YIPF3, ADGRG3, ATP5MGL, HIC1, PIP4P2, NLRP7, SLC39A4, CES5A, EFCC1, IRAG2, ADGRG1, MARK4, NFE2, OR2A12, FTH1,
RPL30, SLC24A5, CATSPERG, POMGNT2, CNTN3, GAD2, IGFL4, OAS3, LRRC34, TMPPE, AP5S1, HMGCS2, HDGF, MAGED4, GSTT2B, IFFO2, CCDC60, ISM2, NIPSNAP3B, SCGB1A1, PFKM, NFE2L1, ARHGDIB, TNFSF11, NPFF,
ZNF267, DNAI7, OXTR, CD93, AMBP, PIK3CG, WDR93, C5AR1, TTC39A, MDK, SNPH, RRH, SPATA45, ISLR2, UBE2F, OOSP3, ARHGAP23, TMEM191B, RGPD3, FCN1, PTPN7, LAMP3, NEBL, GFRA3, DUSP29,
NBR1, PAGE4, TEX30, S100Z, ASIC4, RPSA, FRG2C, CCT6B, LRRC56, SPEGNB, ATPSCKMT, TNN, UBE2QL1, GRIA1, CEP43, ZNF703, H4C3, RPL37A, GFY, GP1BA, DXO, ZMAT3, POLR3H, C6, FMO5,
ZSCAN20, GYPC, SYTL4, SUSD2, PCDHA3, TECTA, FBXO40, ASB10, ORM2, RPS26, TAFA3, RASA4, EXD1, IFIH1, CCR3, TFAP2C, OR6B1, RNF17, GPX2
